CPC006 AGS 6H-ku-0063794-10.0
Homo sapiens, Enrichr library LINCS L1000 Chem Pert

Set type: genes differentially expressed after treatment with a drug or compound
Resource: https://clue.io/

Up-regulated or higher (93):
ABI2, ABR, ACO2, ADA, AGK, AIPL1, AKAP9, ANGEL2, ANK2, AP1S1, ATP2C1, ATP6V0C, ATP6V0E1, ATP6V1C1, BET1, BIRC3, C6orf62, CA12, CA4, CAB39, CALU, CAPG, CAPN10, CAPN9, CARD10,
CCL5, CD209, CELF2, CHN2, CLCNKB, CLEC4A, COL4A3, COQ8A, CSNK1A1, CTTN, DHX9, DPT, DTX2, DUSP7, DUT, EIF3A, ELAVL1, FOSL2, FPGS, GBE1, GNL3L, GPER1, GRIN1, HDAC6, HK1,
HSPG2, IL12A, ITGA10, ITM2B, ITPR2, KAZALD1, KCNK5, KDM4A, LBP, LEPR, LHX1, MAPKBP1, MSX1, NOX1, NPAS1, NPHP1, NPHP4, NPRL3, NR4A3, OXA1L, P2RY2, PKP3, PPP1R12B, PRR14, PTMA,
QARS, RADX, RELB, RTN3, SIGLEC8, SPICE1, SPR, SYNE2, SYNRG, TAPBPL, TBC1D31, TJP1, UGDH, ULK2, ZNF365, ZNF821, ZNF83, ZNF862

Down-regulated or lower (55):
- HK3 (hexokinase 3)
- FLNB (filamin B)
- EDA2R (ectodysplasin A2 receptor)
- GNA15 (G protein subunit alpha 15)
- DPYD (dihydropyrimidine dehydrogenase)
- HPX (hemopexin)
- UBE3B (ubiquitin protein ligase E3B)
- FKBP4 (FKBP prolyl isomerase 4)
- DNAJC4 (DnaJ heat shock protein family (Hsp40) member C4)
- RPL18 (ribosomal protein L18)
- EED (embryonic ectoderm development)
- IPO7 (importin 7)
- SLC22A1 (solute carrier family 22 member 1)
- ACAA1 (acetyl-CoA acyltransferase 1)
- DPP6 (dipeptidyl peptidase like 6)
- BLMH (bleomycin hydrolase)
- CDK10 (cyclin dependent kinase 10)
- ERC2 (ELKS/RAB6-interacting/CAST family member 2)
- ABHD2 (abhydrolase domain containing 2, acylglycerol lipase)
- HTRA1 (HtrA serine peptidase 1)
- BPESC1 (blepharophimosis, epicanthus inversus and ptosis candidate 1)
- CCPG1 (cell cycle progression 1)
- RFX5 (regulatory factor X5)
- CCND3 (cyclin D3)
- PLXNA1 (plexin A1)
- ACTB (actin beta)
- CDC45 (cell division cycle 45)
- ATP2B2 (ATPase plasma membrane Ca2+ transporting 2)
- SPPL2B (signal peptide peptidase like 2B)
- ARHGAP25 (Rho GTPase activating protein 25)
- SKIC2 (SKI2 subunit of superkiller complex)
- CNNM1 (cyclin and CBS domain divalent metal cation transport mediator 1)
- DTNA (dystrobrevin alpha)
- AKR1B1 (aldo-keto reductase family 1 member B)
- FBXL6 (F-box and leucine rich repeat protein 6)
- AMZ2 (archaelysin family metallopeptidase 2)
- MCTP1 (multiple C2 and transmembrane domain containing 1)
- RGS5 (regulator of G protein signaling 5)
- CAPRIN1 (cell cycle associated protein 1)
- DHRS2 (dehydrogenase/reductase 2)
- NCK2 (NCK adaptor protein 2)
- RPL31 (ribosomal protein L31)
- CR2 (complement C3d receptor 2)
- HAVCR1 (hepatitis A virus cellular receptor 1)
- FTCD (formimidoyltransferase cyclodeaminase)
- ECEL1 (endothelin converting enzyme like 1)
- GTSE1 (G2 and S-phase expressed 1)
- SIKE1 (suppressor of IKBKE 1)
- SLC3A2 (solute carrier family 3 member 2)
- CALM1 (calmodulin 1)
- LPGAT1 (lysophosphatidylglycerol acyltransferase 1)
- GINS2 (GINS complex subunit 2)
- JADE2 (jade family PHD finger 2)
- SSTR3 (somatostatin receptor 3)
- CHI3L1 (chitinase 3 like 1)
